# CPC011 PC3 6H-tosufloxacin hydrochloride-10.0

Organism: Homo sapiens
Source: Enrichr library LINCS L1000 Chem Pert
Set type: genes differentially expressed after treatment with a drug or compound
Resource: https://clue.io/

Up-regulated or higher (14):
APRT, ASPH, EIF5B, CCHCR1, AKR1B1, PREPL, CHD7, IFNA2, B9D2, CAPG, BCLAF1, NR0B1, ADRB2, ATP5MJ

Down-regulated or lower (12):
- DOCK9 (dedicator of cytokinesis 9)
- HMBS (hydroxymethylbilane synthase)
- PIK3R3 (phosphoinositide-3-kinase regulatory subunit 3)
- CBLL1 (Cbl proto-oncogene like 1)
- DOP1A (DOP1 leucine zipper like protein A)
- AAK1 (AP2 associated kinase 1)
- EIF4B (eukaryotic translation initiation factor 4B)
- MELK (maternal embryonic leucine zipper kinase)
- ANGPT2 (angiopoietin 2)
- DNTTIP2 (deoxynucleotidyltransferase terminal interacting protein 2)
- IARS2 (isoleucyl-tRNA synthetase 2, mitochondrial)
- DSN1 (DSN1 component of MIS12 kinetochore complex)
